Organism: Homo sapiens
Source: Harmonizome dataset CMAP Signatures of Differentially Expressed Genes for Small Molecules
Set type: small molecule perturbation
Association: gene-small molecule associations by differential expression of gene following small molecule perturbation
Measurement: gene expression by microarray

Increased expression (99):
SEMA4G, CPN2, HROB, ANGPT4, SLC11A1, AKT2, NF1, HS2ST1, GALR2, TMPRSS4, IFNA14, H3C12, PRDM10, GRM7, FUBP1, PPFIBP1, SYNGR1, SPRR1B, WDR59, HEY2, CASP1, MINDY3, PLEKHO1, H4C5, ARHGEF1,
NOX5, ITM2C, ELK3, LAMA4, MELTF, CDK12, KMT2A, CLBA1, AMN, VLDLR, PROZ, CD48, CFAP69, RRH, RHBDD3, POU2F3, AKAP6, CYTH4, ADORA1, RPL23AP32, RUNX1, SPACA9, DENND5B, DOK4, BLTP3B,
ZC3HAV1, CD83, VASH2, RIMS3, LOC157562, SOX9, SLC19A1, RAB3B, PGAM2, DST, SLC66A1, CD3D, DNAJB12, KHSRP, ZMIZ2, TM4SF1, FEZ2, PER3, IL5RA, CLGN, CEACAM1, DCBLD2, AGPAT4, ZCCHC24, GRK2,
USP2, FGF16, ATP9A, ZFPL1, CYP2C9, EHBP1L1, ZNF710, EPHX2, PPP4R4, IFFO1, FLOT1, KCNAB2, ONECUT2, ZNF440, PDE6B, BAIAP3, HEXIM1, PRKACA, FGFR3, ATP5MC2, ZZEF1, ATAT1, DCAKD, BEGAIN

Decreased expression (99):
- ADTRP (androgen dependent TFPI regulating protein)
- ALDH4A1 (aldehyde dehydrogenase 4 family member A1)
- APOLD1 (apolipoprotein L domain containing 1)
- ARHGEF5 (Rho guanine nucleotide exchange factor 5)
- ARSB (arylsulfatase B)
- ASCC2 (activating signal cointegrator 1 complex subunit 2)
- B3GNT3 (UDP-GlcNAc:betaGal beta-1,3-N-acetylglucosaminyltransferase 3)
- BBC3 (BCL2 binding component 3)
- BCL9 (BCL9 transcription coactivator)
- BTF3P11 (basic transcription factor 3 pseudogene 11)
- C19orf73 (chromosome 19 open reading frame 73)
- C8ORF60
- CAMK1 (calcium/calmodulin dependent protein kinase I)
- CGA (glycoprotein hormones, alpha polypeptide)
- CHAC1 (ChaC glutathione specific gamma-glutamylcyclotransferase 1)
- CNKSR1 (connector enhancer of kinase suppressor of Ras 1)
- CNNM4 (cyclin and CBS domain divalent metal cation transport mediator 4)
- CUL9 (cullin 9)
- CYP2R1 (cytochrome P450 family 2 subfamily R member 1)
- DRC9 (dynein regulatory complex subunit 9)
- EEF2KMT (eukaryotic elongation factor 2 lysine methyltransferase)
- ERCC4 (ERCC excision repair 4, endonuclease catalytic subunit)
- ERN1 (endoplasmic reticulum to nucleus signaling 1)
- EXD3 (exonuclease 3'-5' domain containing 3)
- FAM131A (family with sequence similarity 131 member A)
- FAM169A (family with sequence similarity 169 member A)
- FAM30A (family with sequence similarity 30 member A)
- FBXO22 (F-box protein 22)
- FRS2 (fibroblast growth factor receptor substrate 2)
- GARRE1 (granule associated Rac and RHOG effector 1)
- GNB1L (G protein subunit beta 1 like)
- GNG4 (G protein subunit gamma 4)
- GNG7 (G protein subunit gamma 7)
- GPRASP1 (G protein-coupled receptor associated sorting protein 1)
- GTPBP2 (GTP binding protein 2)
- H4C4 (H4 clustered histone 4)
- HDAC7 (histone deacetylase 7)
- IFI6 (interferon alpha inducible protein 6)
- IFT54 (intraflagellar transport 54)
- IL20RA (interleukin 20 receptor subunit alpha)
- INO80D (INO80 complex subunit D)
- KCNMB3 (potassium calcium-activated channel subfamily M regulatory beta subunit 3)
- KLF2 (KLF transcription factor 2)
- KREMEN2 (kringle containing transmembrane protein 2)
- KRT15 (keratin 15)
- LGALS4 (galectin 4)
- LHX6 (LIM homeobox 6)
- LIF (LIF interleukin 6 family cytokine)
- LIN7B (lin-7 cell polarity scaffold B)
- LMBR1L (limb development membrane protein 1 like)
- LOC729164
- LRCH1 (leucine rich repeats and calponin homology domain containing 1)
- MAP3K20 (mitogen-activated protein kinase kinase kinase 20)
- MC1R (melanocortin 1 receptor)
- NCALD (neurocalcin delta)
- NEK11 (NIMA related kinase 11)
- NPIPB3 (nuclear pore complex interacting protein family member B3)
- NRGN (neurogranin)
- OTUB2 (OTU deubiquitinase, ubiquitin aldehyde binding 2)
- OTUD3 (OTU deubiquitinase 3)
- PADI3 (peptidyl arginine deiminase 3)
- PHEX (phosphate regulating endopeptidase X-linked)
- PIGZ (phosphatidylinositol glycan anchor biosynthesis class Z (Gwada blood group))
- POLL (DNA polymerase lambda)
- POM121 (POM121 transmembrane nucleoporin)
- PPP2R3B (protein phosphatase 2 regulatory subunit B''beta)
- PRODH (proline dehydrogenase 1)
- PTP4A3 (protein tyrosine phosphatase 4A3)
- RAB3A (RAB3A, member RAS oncogene family)
- RASAL1 (RAS protein activator like 1)
- RGS2 (regulator of G protein signaling 2)
- ROM1 (retinal outer segment membrane protein 1)
- RRAGB (Ras related GTP binding B)
- S100A4 (S100 calcium binding protein A4)
- S100A9 (S100 calcium binding protein A9)
- SAMSN1 (SAM domain, SH3 domain and nuclear localization signals 1)
- SCD5 (stearoyl-CoA desaturase 5)
- SEMA4A (semaphorin 4A)
- SLC25A23 (solute carrier family 25 member 23)
- SLC26A6 (solute carrier family 26 member 6)
- SLC67A1-AS (SLC67A1 antisense RNA)
- SLC9A1 (solute carrier family 9 member A1)
- SOWAHC (sosondowah ankyrin repeat domain family member C)
- SOX3 (SRY-box transcription factor 3)
- STAG3L4 (STAG3 cohesin complex component like 4 (pseudogene))
- TAF4B (TATA-box binding protein associated factor 4b)
- TICAM1 (TIR domain containing adaptor molecule 1)
- TLR5 (toll like receptor 5)
- TMEM209 (transmembrane protein 209)
- TMEM212 (transmembrane protein 212)
- TMEM53 (transmembrane protein 53)
- UPK3B (uroplakin 3B)
- VEZT (vezatin, adherens junctions transmembrane protein)
- VWA1 (von Willebrand factor A domain containing 1)
- YIF1B (Yip1 interacting factor homolog B, membrane trafficking protein)
- ZBED1 (zinc finger BED-type containing 1)
- ZNF552 (zinc finger protein 552)
- ZNF665 (zinc finger protein 665)
- ZNF747 (zinc finger protein 747)

Gene set: pindolol-6834
